Set: Beta-Estradiol 3-Benzoate-25 mg/kg in Corn Oil-Rat-Liver-3d
Species: Rattus norvegicus
Database: Enrichr library DrugMatrix
Set type: genes differentially expressed in rat or human cells and tissues after a compound
Resource: https://ntp.niehs.nih.gov/drugmatrix/

Up-regulated or higher (272):
Abhd14b, Abhd2, Acsl4, Acsm2, Acta2, Acy1, Adamts1, Adgre5, Adi1, Auh, Agt, Ak2, Akap4, Akr1a1, Akr1c14, Akr1d1, Akr7a3, Alb, Alcam, Aldh6a1, Anxa5, Apoa1, Apoc1, Arf4, Armc10,
Arrdc2, Asgr2, Tat, Atp5f1c, Atp5f1d, Azgp1, Bet1, Bri3, Btf3, Btg2, Bzw1, C10h5orf15, C17h6orf62-ps1, C1qbp, Canx, Cavin3, Cbs, Ccdc47, Ccs, Cd36, Cd63, Cdo1, Cdv3l1, Cebpa, Cfi,
Chac1, Cisd1, Cited4, Cldn3, Clu, Cnn3, Copa, Copb2, Cops9, Cp, Cpn1, Cpt1a, Cstb, Cyb5a, Cycs, Cyp2c6, Cyp3a9, Cyp7a1, Ddc, Degs1, Dgat2, Dio1, Dmgdh, Dnaja2, Dpyd,
Dstn, Dynll2, Echs1, Eef1b2, Eif2s1, Eif2s2, Eif4a1, Eif5, Enc1, Ephx1, Erlin1, Etf1, Fetub, Fkbp11, Fkbp1a, Fmo5, Fzd5, Gabarap, Gc, Gdi2, Glyatl2, Gne, Gnpnat1, Grhpr, Gstm1,
Gstt3, Havcr1, Herpud1, Hmga2, Hmgcr, Hnrnpf, Hnrnpk, Hprt1, Hsd17b2, Hspa5, Hspa8, Hspb8, Ibsp, Icam1, Ifrd1, Igfbp2, Il6r, Insig2, Isyna1, Itih4, Ivns1abp, Kdelr1, Kdelr2, Klf9, Klkb1,
Lamp2, Lamtor2, Lcat, Ldlr, Lifr, Lmcd1, Lsr, Lurap1l, Lyve1, Macrod1, Marchf6, Mat2b, Mfsd2a, Mgat2, Mgst1, Minpp1, Mrfap1, Mrpl9, Mtarc1, Ncln, Ndel1, Ndfip1, Net1, Nfe2l2, Nifk,
Nop9, Npm1, Nptxr, Nr0b2, Nr3c1, Nudt4, Orm1, Osbpl9, P4hb, Pabir1, Pawr, Pcbp1, Pck1, Pdia3, Pdia4, Per1, Perp, Pfkfb1, Pfkl, Pgam1, Pgcka1, Phb2, Plpbp, Pnpla2, Polr2i,
Pon1, Ppp2r1b, Prlr, Ptpn21, Pxmp4, Rab29, Rab5if, Rack1, Rad23b, Ranbp1, Rarb, Rbm39, Rbp1, Reep6, Retreg1, RGD1561181, RGD1563521, Rheb, Rpl10, Rpl10a, Rpl12, Rpl23, Rpl39, Rpl6, Rpp14,
Rps10, Rps11, Rps17, Rps19, Rps20, Rps3a, Rps6, Rps8, Rpsa, Sar1b, Sdcbp, Sds, Sec23b, Selenof, Selenow, Serp1, Serpina3n, Sert1, Shb, Slc25a10, Slc27a2, Slc2a2, Slc37a4, Slc38a2, Slc38a3,
Slc38a4, Slc40a1, Slc5a1, Smad5, Snw1, Srm, Srsf11, Ssr3, Stat3, Suclg1, Sult2a1, Sypl1, Tagln2, Tcp1, Tfrc, Tgm2, Tm9sf2, Tmed2, Tmed7, Tnfrsf12a, Tnfrsf9, Tns1, Tpm4, Tpsb2, Tpt1,
Trappc13, Tsku, Txn1, Txndc12, Uba2, Ube2b, Ube2g2, Ubl3, Ubqln1, Ugp2, UGT1A6, Uqcrc2, Use1, Uso1, Vegfa, Vmp1, Wbp2, Xylb, Ybx3, Zc3h15-ps3, Zfp354a, Zfp598

Down-regulated or lower (328):
Cxcl9, Anpep, Cyp2j3, Fcgrt, Haao, Txndc15, Uqcrh, Sigmar1, Nr1h4, C2, Dnajc3, Babam2, Adamtsl4, Lypla1, Psme1, Tst, Ppp1r3c, Tmem254, Clpx, Sub1, Pkdcc, Slc6a13, Cyp17a1, Atp5f1a, Cpb2,
Rbbp7, Enpp2, Aif1, Copz1, Pmvk, Arhgef19, Tsc22d1, Cd14, Cd74, Usp18, Jun, Psmg1, Mtch2, Hsd17b10, Txnip, Ugdh, Acox1, Amacr, Vdac2, RGD1565889, Popdc2, Hp, Ndufb8, Scp2, Plbd1,
Psme2, Decr1, Kmo, Sdc2, Hsd3b7, HSD3B, Rnaset2, Cyp2c22, Nrep, G0s2, Carhsp1, Serpina3m, Shfl, Fmo1, Irf2bpl, Cmbl, Egfr, Urod, Ephx2, Cyp3a18, Fabp7, Ang, Khk, Cyp4f6, Mrps23,
Acadm, Sdhb, Fbxw5, Psmd2, Smpd1, Echdc2, Apoe, Rab38, Nlgn2, Znrf1, Map2k5, Adtrp, Cops4, Pbld1, Psmc4, Fabp1, Bola1, Abcc6, Hsd17b6, Tubb4b, Uqcc2, F10, Shmt2, Slc25a30, Ldha,
Lamtor1, Atp5po, Avpr1a, Cyp2f4, Agpat2, Comt, Cxcl1, Plg, Apoa2, Itih3, Adipor2, Prph, Etfb, Ndufb11, C1qa, Cox7b, Gck, Srd5a1, Cyp2a2, Dhrs3, Eci3, Lactb2, Serf2, SULT1C1, Jtb,
Tmem50a, Tent2, Tyrobp, Ces1c, Mgat4b, Rnase4, Idi1, Abcb11, Pnp, St3gal6, Tcea3, Prdx1, Crot, Vtn, Bckdhb, Pemt, Pgrmc2, Enpp3, Pah, Pet100, C9, C4bpa, Mtarc2, Ndufa3, Ehhadh,
Spp2, Cideb, Hao2, Rcbtb2, Msrb1, Hmgcs1, Psmc2, Timm13, Ldhal1, Cd302, Nipsnap1, Rpl35a, Cyp51, Gsta3, Dcxr, Acaa2, H1f0, Psmb7, Mbl1, Ndufb7, Pts, Gckr, Glod5, Fads1, Pgk1,
Tmem176a, Hacl1, Kynu, Dnajc15, Tmem14c, C1qb, Ier2, Rida, Mrpl27, Zfp36l1, Alas2, Cox5a, Tbca, Nme3, Sumo3, Cyp2c11, Mrpl15, Cela1, Rnls, Nit1, Rdh11, Atp5mf, Ca3, Slc22a18, Agl,
Serpina11, Bkgd, Adh1c, Sdf4, Ccdc80, RGD1565157, Mrps35, Spcs3, Lipc, Sult1a1, Ip6k1, Ndufa5, Fgb, Mif, Crat, Serpina10, Nupr1, Depp1, Tmem97, Csad, Ndufb10, Gda, Tmem256, Apcs, Ppdpf,
Masp2, Yipf1, Rnf8, C3, Pxmp2, Trap1, Fth1, Fos, Erp29, Stmp1, Xpo7, Gnmt, Gsap, Samm50, Upb1, Ccl6, Adora3, Ei24, Gsta2, Fbp1, Urah, Apoa5, Fads2, Ddhd1, Hrg,
Foxa2, Psma5, Zfp36, Mvd, Baat, Nt5e, Plac8, C1qc, Ube2l6, Echdc1, Igfbp3, Sult1e1, Hacd2, Slc10a1, Bag3, Cpq, Gclm, Serpina3c, Serping1, Ndufs7, Calm2, Slc22a7, Cyp2e1, Osgin1, CES5,
Fdft1, Prodh2, Psmb9, Phpt1, Mrps33, Nr1h3, Hadh, Fcna, Os9, Acadl, Cth, Cyp3a23-3a1, Lman1, Rfc1, Stmn1, Gbe1, Mdh2, Acaa1b, Clec4f, Gdf15, Psmb3, Selenop, Alad, Abat, Psmb10,
Creg1, Slc22a1, Psma4, Pdcd2, Anapc11, Pigr, Ethe1, Stard10, Ebp, Me1, LOC120101643, Rab17, Tmem53, G6pc1, Cdh1, Sc5d, C4bpb, Stt3b, Retsat, Acat1, Lrpprc, Nsdhl, Sparc, Bmal1, Sod1,
Ctsl, Npc2, Rarres2
